Olprinone
Homo sapiens, Enrichr library LINCS L1000 Chem Pert Consensus Sigs

Set type: genes differentially expressed after treatment with a drug or compound
Resource: https://maayanlab.cloud/sigcom-lincs/#/Download

Up-regulated or higher (246):
AKAP7 ALDH8A1 MAP7 SERPINI1 ERAP2 DLST S100A10 RFC5 GNAL RRAGD NEBL PPT1 FKBP5 CXCL5 PRKD3 RCN1 HSDL2 SEC13 FKBP11 DAZAP2 KCNJ16 BMP7 FAM117A PLG S100A7
RHOB CACNA1A CYP2E1 TFPI CLASRP GDI2 TCN1 SMYD2 DYNC1I1 ATP10D FOXC1 COX7A2L YPEL5 LEMD3 TNFRSF11B PHF21A AUTS2 ATP5F1C GPM6B MNDA PTPRN2 GALNT3 GNA15 NPR3 ARL3
ANKRD28 MARCKS SERPINA1 MAP2K6 MBOAT7 DHTKD1 TCIM BBOX1 ALDH5A1 WEE1 DACH1 IGFBP2 KCNJ15 ALDH6A1 PRKACB ATP5MC2 PDE8B SEPHS1 P4HA1 TM4SF4 MAPKAPK2 COL3A1 ANXA6 RTN3 PER1
GNAQ ENO1 TBXA2R EIF4B PLOD2 LETMD1 CXCL8 SLC2A3 ADD3 SLC2A5 TRIT1 HMGN2 PDZK1 INSM1 BCCIP SLC4A4 ETNPPL RNASE2 DRC9 ANGPT1 SPP1 HILPDA FRY RARRES1 RRS1
E2F2 SCGB2A2 FCGR3B ASH2L FAM107A ABITRAM TLR4 AGT MMP1 NRCAM FLRT3 MYCL IRX5 GSDMB PTTG1 FBXL12 SERPINA3 OXA1L SLC1A1 PURA RMI1 CCL18 NRN1 TMT1A GRIA2
GPM6A ELP4 SLC25A14 NME5 RNF141 MAP1A UGT2B28 SAT1 LASP1 CFI DNAJC7 TNIK PLPPR1 NPM1 LTF TRMT5 IGFBP5 SCG3 GATM CLU TAF15 PDIA3 ABHD5 COPZ1 HAT1
CD300A HS3ST1 BAMBI GLUL MMP12 SET AQP9 PON2 FTO YME1L1 SMAD1 VCAN AKR1C3 FOXG1 CKS2 PRTN3 GGH LRP2 PAPSS1 SORD AMACR SH3GL2 FPR1 POSTN CPA3
PPA1 UCHL1 PAN2 EMX2 RNF167 TIMM22 PDZK1IP1 CA12 FERMT1 TRAF4 PRKAG1 MPO OLFM1 TSPAN8 CXADR HLTF NCKAP1L CLNS1A IPO7 STEAP1 VOPP1 ZIC1 ATP5F1A BCL11A DKK4
GAD1 HMGN5 RACGAP1 ZNF266 LMO4 SMC2 CD59 PCCA EIF4A3 MTCL1 ARG1 SNAP25 NRGN ECI2 GNAI1 GFAP ALDOB GJA1 CPVL IVNS1ABP LBP TRAPPC3 SOX9 HNRNPC UNC119B
AK2 ALOX5 CAPRIN1 PI3 SH3BGRL CNR1 NUSAP1 PELI2 ELANE SCN3A NCOA1 AK4 RAD23B LTA4H SELENOP NMB CXCR2 ACVR1B SLC27A2 PCSK1 QDPR

Down-regulated or lower (242):
A2M, ABCC10, ACTA1, ACTN4, ADAMDEC1, ADAMTSL3, ADCY1, ADCY9, ADGRF5, ADGRG2, ADGRG6, ADH1B, ADIPOQ, AGRN, AKR1B1, AKR1C2, ALDH1A3, AMIGO2, AMOTL2, AOC3, APOD, ARHGDIB, ASS1, AXL, AZGP1,
BCAM, BPIFA1, BSG, BST2, C1QA, C2CD2, C7, CALML5, CALR, CAMK2N1, CARD10, CASP10, CAV1, CCL19, CCL20, CCL5, CCL8, CCN1, CD3D, CD40, CD55, CD9, CDH5, CFD, CILP,
CKM, CLDN4, CLEC3B, CLIC5, CNPY3, COL14A1, COL6A2, CTSH, CTSZ, CXCL13, DDAH1, DDR2, DHRS2, DLC1, DLGAP4, DLK1, DNAJB2, DNAJB6, DOCK9, DTX4, DUSP11, DUSP5, EHD2, EIF1AY, EPB41L1,
EPB41L3, EPHX1, EXT1, FBLN1, FBN2, FOXF1, FRZB, FUT1, FXYD5, GABRE, GATA6, GCNT3, GDF15, GDPD3, GLS, GNE, GPX4, GREM1, GRK5, GTPBP2, HLA-DQA1, HMOX1, HOMER3, HSPB8, ICAM2,
IFI27, IFI44, IFI44L, IFI6, IFIT1, IFIT3, IFIT5, IFITM1, IGF2R, IKZF1, IL18, IL32, IL7R, INAVA, IPO13, IRF9, ISG15, ITIH5, ITPR3, JCHAIN, KDM5D, KIAA0930, KLHL41, LAMB3, LGALS1,
LGALS3BP, LSM5, LY6E, LYZ, MALL, MATN2, MB, MEF2C, MEST, MFGE8, MGLL, MLPH, MMP13, MS4A1, MTRR, MTUS1, MUC5B, MX1, MX2, MXRA7, MYBPC1, MYL1, MYL2, MYO1D, MYO9B,
NID1, NIT1, NKX3-1, NOS3, NSDHL, NVL, NXN, OAS1, OAS2, OAS3, OLFML2A, PAFAH1B1, PAPSS2, PDLIM5, PEG10, PLAC8, PLCXD1, PLD3, PLPP2, PLXNA1, PLXNA2, PMM2, POLR2I, POU2AF1, PPARG,
PRKD2, PROCR, PRSS8, RABEP2, RAMP3, RAPGEF5, RBM26, RCAN2, RGS5, RHBDF1, RSAD2, RTN2, S100A4, S100P, SAMD4A, SAMD9, SASH1, SCGB1A1, SCNN1A, SELE, SELENOW, SEMA3C, SERPINB9, SERPINF1, SERTAD2,
SFRP1, SHC1, SIGLEC1, SLAMF7, SLC19A2, SLC39A8, SLCO3A1, SLCO4A1, SLIT2, SMAD7, SOAT1, SPAG1, SPRY4, SRC, ST6GAL1, SYNM, TACC2, TBC1D9, TBX3, TENT4A, TGFA, TGFB1, TGFB1I1, THBS1, TIMM17B,
TIMP1, TIMP2, TIMP3, TNNC1, TNNC2, TNNI2, TSPAN15, TSPAN7, TTN, UPP1, VEGFA, VWF, WASHC5, WDR7, XAF1, ZFPM2, ZNF217
